Gene set: CPC015 A375 6H-colforsin-10.0
Species: Homo sapiens
Database: Enrichr library LINCS L1000 Chem Pert
Set type: genes differentially expressed after treatment with a drug or compound
Resource: https://clue.io/

Up-regulated or higher (51):
- AAK1 (AP2 associated kinase 1)
- AASS (aminoadipate-semialdehyde synthase)
- ADH5 (alcohol dehydrogenase 5 (class III), chi polypeptide)
- AMACR (alpha-methylacyl-CoA racemase)
- ANK1 (ankyrin 1)
- ANKRD10 (ankyrin repeat domain 10)
- APPBP2 (amyloid beta precursor protein binding protein 2)
- ARHGAP32 (Rho GTPase activating protein 32)
- ASMT (acetylserotonin O-methyltransferase)
- BAG3 (BAG cochaperone 3)
- BAZ2A (bromodomain adjacent to zinc finger domain 2A)
- BHLHE40 (basic helix-loop-helix family member e40)
- BMP15 (bone morphogenetic protein 15)
- BMP3 (bone morphogenetic protein 3)
- C6orf62 (chromosome 6 open reading frame 62)
- CALM1 (calmodulin 1)
- CCNH (cyclin H)
- CD40 (CD40 molecule)
- CDHR1 (cadherin related family member 1)
- CDKN1C (cyclin dependent kinase inhibitor 1C)
- COCH (cochlin)
- CPA2 (carboxypeptidase A2)
- DHTKD1 (dehydrogenase E1 and transketolase domain containing 1)
- DNTTIP2 (deoxynucleotidyltransferase terminal interacting protein 2)
- DPF2 (double PHD fingers 2)
- DR1 (down-regulator of transcription 1)
- DUSP4 (dual specificity phosphatase 4)
- ENPP1 (ectonucleotide pyrophosphatase/phosphodiesterase 1)
- GM2A (ganglioside GM2 activator)
- GOLGA2 (golgin A2)
- HOXB8 (homeobox B8)
- HUNK (hormonally up-regulated Neu-associated kinase)
- HUS1 (HUS1 checkpoint clamp component)
- IL16 (interleukin 16)
- KIF20A (kinesin family member 20A)
- KRIT1 (KRIT1 ankyrin repeat containing)
- MYBL2 (MYB proto-oncogene like 2)
- NDUFS3 (NADH:ubiquinone oxidoreductase core subunit S3)
- NR4A2 (nuclear receptor subfamily 4 group A member 2)
- NRF1 (nuclear respiratory factor 1)
- NRP2 (neuropilin 2)
- NRXN2 (neurexin 2)
- PLXNB2 (plexin B2)
- PPP1R17 (protein phosphatase 1 regulatory subunit 17)
- PPP1R7 (protein phosphatase 1 regulatory subunit 7)
- PRDM2 (PR/SET domain 2)
- PRLH (prolactin releasing hormone)
- PRNP (prion protein (Kanno blood group))
- PTMA (prothymosin alpha)
- SMARCA4 (SWI/SNF related BAF chromatin remodeling complex subunit ATPase 4)
- TRAM2 (translocation associated membrane protein 2)

Down-regulated or lower (27):
CASP1, CDT1, ARHGAP25, CCL5, EIF2B3, CD52, PTPN1, AP1M2, CD84, DDX3X, COL2A1, RUVBL1, EPHA2, ACSBG1, DSG2, FH, DDR1, HCN2, ABCA6, NOSIP, ZSCAN12, ARRB2, HIF1A, CD6, MTERF3,
PPIG, ALX3
